Organism: Homo sapiens
Source: Harmonizome dataset LINCS L1000 CMAP Signatures of Differentially Expressed Genes for Small Molecules
Set type: small molecule perturbation
Association: gene-small molecule associations by differential expression of gene following small molecule perturbation
Measurement: gene expression by L1000 assay

Increased expression (106):
- JUP (junction plakoglobin)
- SGK1 (serum/glucocorticoid regulated kinase 1)
- HOXC6 (homeobox C6)
- BAG3 (BAG cochaperone 3)
- LDHB (lactate dehydrogenase B)
- DNAJB1 (DnaJ heat shock protein family (Hsp40) member B1)
- PDCD4 (programmed cell death 4)
- CCNG1 (cyclin G1)
- ALDH1A1 (aldehyde dehydrogenase 1 family member A1)
- CGA (glycoprotein hormones, alpha polypeptide)
- SLC4A4 (solute carrier family 4 member 4)
- 1060P11.3
- EIF4A2 (eukaryotic translation initiation factor 4A2)
- XIST (X inactive specific transcript)
- CPVL (carboxypeptidase vitellogenic like)
- EIF4B (eukaryotic translation initiation factor 4B)
- GPNMB (glycoprotein nmb)
- ALDH1A2 (aldehyde dehydrogenase 1 family member A2)
- PDZK1 (PDZ domain containing 1)
- OLFML3 (olfactomedin like 3)
- SCGB2A1 (secretoglobin family 2A member 1)
- FGF13 (fibroblast growth factor 13)
- LEF1 (lymphoid enhancer binding factor 1)
- IGF2BP3 (insulin like growth factor 2 mRNA binding protein 3)
- FOLR1 (folate receptor alpha)
- RARRES1 (retinoic acid receptor responder 1)
- HSPA2 (heat shock protein family A (Hsp70) member 2)
- TOMM34 (translocase of outer mitochondrial membrane 34)
- VTCN1 (V-set domain containing T cell activation inhibitor 1)
- HSPA4L (heat shock protein family A (Hsp70) member 4 like)
- KCNJ16 (potassium inwardly rectifying channel subfamily J member 16)
- CRYAB (crystallin alpha B)
- TWF1 (twinfilin actin binding protein 1)
- ACTA2 (actin alpha 2, smooth muscle)
- HSPA1A (heat shock protein family A (Hsp70) member 1A)
- UBQLN2 (ubiquilin 2)
- VAV3 (vav guanine nucleotide exchange factor 3)
- HSP90AB1 (heat shock protein 90 alpha family class B member 1)
- NFAT5 (nuclear factor of activated T cells 5)
- OBSL1 (obscurin like cytoskeletal adaptor 1)
- ANXA4 (annexin A4)
- HSPH1 (heat shock protein family H (Hsp110) member 1)
- SLC3A1 (solute carrier family 3 member 1)
- SLC27A2 (solute carrier family 27 member 2)
- CA2 (carbonic anhydrase 2)
- SELENOP (selenoprotein P)
- PRODH (proline dehydrogenase 1)
- ZMAT3 (zinc finger matrin-type 3)
- DST (dystonin)
- CAPN6 (calpain 6)
- SLC6A14 (solute carrier family 6 member 14)
- APOE (apolipoprotein E)
- HSPD1 (heat shock protein family D (Hsp60) member 1)
- SERPINF1 (serpin family F member 1)
- PTEN (phosphatase and tensin homolog)
- LOC100505650
- DEFB1 (defensin beta 1)
- RRAD (RRAD, Ras related glycolysis inhibitor and calcium channel regulator)
- SFRP1 (secreted frizzled related protein 1)
- FXR1 (FMR1 autosomal homolog 1)
- CXCL12 (C-X-C motif chemokine ligand 12)
- DLK1 (delta like non-canonical Notch ligand 1)
- TOB1 (transducer of ERBB2, 1)
- PROM1 (prominin 1)
- PLAGL1 (PLAG1 like zinc finger 1)
- GRAMD1C (GRAM domain containing 1C)
- IGBP1 (immunoglobulin binding protein 1)
- VGLL1 (vestigial like family member 1)
- SECISBP2L (SECIS binding protein 2 like)
- GRB14 (growth factor receptor bound protein 14)
- FMO3 (flavin containing dimethylaniline monoxygenase 3)
- SERPINA5 (serpin family A member 5)
- NR2F2 (nuclear receptor subfamily 2 group F member 2)
- PLLP (plasmolipin)
- TENT5A (terminal nucleotidyltransferase 5A)
- HSPA8 (heat shock protein family A (Hsp70) member 8)
- RNF128 (ring finger protein 128)
- CTSH (cathepsin H)
- PCBP2 (poly(rC) binding protein 2)
- KIF20A (kinesin family member 20A)
- FXYD2 (FXYD domain containing ion transport regulator 2)
- N4BP2L2 (NEDD4 binding protein 2 like 2)
- LAMP2 (lysosome associated membrane protein 2)
- H2BC8 (H2B clustered histone 8)
- QPRT (quinolinate phosphoribosyltransferase)
- KLK11 (kallikrein related peptidase 11)
- PDZK1IP1 (PDZK1 interacting protein 1)
- EGR1 (early growth response 1)
- PPID (peptidylprolyl isomerase D)
- ENPP2 (ectonucleotide pyrophosphatase/phosphodiesterase 2)
- TSC22D1 (TSC22 domain family member 1)
- COBL (cordon-bleu WH2 repeat protein)
- SCG5 (secretogranin V)
- EIF3F (eukaryotic translation initiation factor 3 subunit F)
- SNHG32 (small nucleolar RNA host gene 32)
- YWHAE (tyrosine 3-monooxygenase/tryptophan 5-monooxygenase activation protein epsilon)
- ALDOB (aldolase, fructose-bisphosphate B)
- ACSM3 (acyl-CoA synthetase medium chain family member 3)
- OGDHL (oxoglutarate dehydrogenase L)
- PPP2R3A (protein phosphatase 2 regulatory subunit B''alpha)
- TMT1A (thiol methyltransferase 1A)
- PIK3R4 (phosphoinositide-3-kinase regulatory subunit 4)
- CPEB1 (cytoplasmic polyadenylation element binding protein 1)
- TXNIP (thioredoxin interacting protein)
- CRYZ (crystallin zeta)
- FAS (Fas cell surface death receptor)

Decreased expression (89):
TYMP, EIF1AY, FRZB, CCNE2, NUP85, CHST15, CEACAM6, DKK3, BMP2, DDX3Y, SLC7A11, TLR4, TM4SF1, SLC43A3, ARHGDIB, PAFAH1B3, KDM5D, IER3, SOX9, GCLM, IFI44L, PNP, JAG1, NRGN, ABCB6,
SERPINE1, CYB561, SFN, HOPX, CETN3, CORO1A, NFKBIA, GINS1, AMIGO2, RAD51C, CCL5, LRP8, MMD, PRKAR2B, INHBA, ACSL5, TAGLN, KRT6B, CXCL8, CHIC2, CEP15, S100A2, AKAP1, NQO1, RELB,
EIF4EBP1, ID3, EMP1, CELF2, SULF1, SCD, RFTN1, LAPTM5, FADS1, FABP5, IFI16, SRGN, MICAL2, PRKCD, PLAT, TRIB3, CREB1, CDC25A, EBP, IGKC, GPRC5A, ZFP36L2, LMO3, ID4, MYBL2,
CD52, F3, CCL2, FADS2, PYCR1, SCARB1, THBS1, CD9, BST2, CEACAM5, POLE2, ISG15, ACAT2, PTGS2

Set: BRD-K65182930_NVP-AUY922_SKBR3_24_h_0.04_um
